# Elimusertib hydrochloride_NCI-H2122

Organism: Homo sapiens
Source: Harmonizome dataset Tahoe Therapeutics Tahoe 100M Perturbation Atlas
Set type: drug perturbation
Association: gene-drug perturbation associations by differential expression of gene following drug perturbation
Measurement: gene expression by RNA-seq

Elimusertib hydrochloride perturbation in NCI-H2122 cell line (Tahoe Therapeutics)

Increased expression (100):
VIM, NKD1, BACE2, PPP1R15A, ITPR2, SERPINE1, HSP90AA1, ITGA2, IGF2, KYNU, RPS6, ANKIB1, STRN3, RIGI, ENO1, IFIH1, PLOD2, RACK1, RPL11, SH3KBP1, ROBO1, TGFBI, TRIO, RPL37A, ARGLU1,
ZBTB38, MYOF, CANX, VCL, FNDC3B, RNF213, GBE1, PABPC1, TNS3, ZC3HAV1, MYO1E, PAPPA, ITGB1, HNRNPA2B1, INHBA, CMIP, NEBL, MAP4K4, SP100, EEF2, KMT2C, HLA-B, PLAUR, RPS19, ADAM9,
HERC4, HNRNPA1, DOCK1, MMAB, LPP, FHIT, SPAG9, NR3C1, RPS12, PDGFC, FBL, EIF3A, RPS16, PDZD8, FERMT2, NRIP1, GPATCH8, EIF1, MYH9, PTPRJ, CDK6, CALR, RPTOR, PTGES3, DIP2B,
AKT3, MACC1, ETNK1, WWOX, RPL15, KLF7, OSBPL8, NAV1, TPM4, ASAP1, PHIP, PARD3, YBX1, TMEM131, AHNAK, HIVEP2, ADIPOR2, CSNK2A2, ATP11A, TTC3, RPL5, TPT1, PDE3A, VPS13B, EML4

Decreased expression (100):
GAPDH, PDE4D, VMP1, MGAT5, RORA, ANXA2, CSNK1A1, ATOSA, RNF19A, PTK2, RICTOR, STAU1, CEMIP, SETD5, ASPH, SAMD4A, ZMYND8, ZNF207, FTL, NCOA3, OSMR, FN1, LOC112694756, TFG, MBD5,
ERBB2, PIBF1, POTEF, KDM2A, HIVEP3, EIF3E, ERN1, PUM2, UBR5, HSD17B12, LRBA, EIF3H, RAB3GAP1, TAOK3, S100A10, NF1, UBAC2, BAIAP2L1, GRB10, MCL1, ARHGAP5, MSI2, TMSB10, ARHGEF12, TMEM41B,
TAF1D, MYO6, ATP2C2, MAML2, EGR1, YWHAB, PTPN12, COPA, PIK3C2A, FTH1, GPR107, MBD4, SLC12A6, EPS8, HNRNPD, CBFA2T2, ASH1L, SLC24A3, HMGCS1, TRA2A, RASA2, LSAMP, SEC24A, KMT2E, INTS6,
RNF145, ANK3, SYNGAP1, ANKRD17, NEDD4L, FAM13B, ADNP, MBOAT2, SMAD3, MATR3, NAP1L4, TNFRSF10B, ITCH, ZC3H11A, NDRG1, BIRC6, ARIH1, TM9SF2, KDM7A, HBS1L, SEPTIN7, DNAJC3, MYL12B, ERC2, TRPS1
